# BCL7B

Organism: Homo sapiens
Source: CM4AI KOLF21J CRISPRi Gene Perturbation Atlas, Harmonizome

Up-regulated genes (240):
ABCC12, ABI2, ACR, ACTR3C, ADRB3, AGAP2, AHSG, ALG8, AMOTL2, APOBEC3H, ARHGAP36, ARHGAP8, ARL3, ARSF, ASB17, ATOH1, AZIN2, BCAR3, BCAS4, BGN, BMPR1A, BPIFB4, C19orf18, C19orf38, C1QTNF2,
CA6, CABP4, CACNG3, CASQ2, CATIP, CCDC17, CCDC187, CCN6, CD180, CD5, CD79A, CD8A, CDA, CENPVL1, CFAP276, CFAP99, CHRNA1, CNTF, CRYGC, CSF3R, CTDSP1, CTSE, CTSS, CWH43, CXCR6,
CYP3A4, CYTH4, DBNDD2, DCAF4L1, DCPH1, DDC, DEFB1, DRD5, DSC1, DYNC1LI1, EAF1, EBLN1, EDEM3, EID2B, ELOA2, ENSA, EPB41L4B, ERAP2, ERF, ERMN, ERVW-1, FAM228A, FETUB, FFAR4, FIBIN,
FLI1, FOXA1, FOXF2, FRMD7, GABRR2, GAGE10, GALNT7, GATA6, GDA, GDF7, GH1, GIMAP4, GLB1L3, GLYATL1B, GMNC, GOLGA1, GOLGA8Q, GOLGA8R, GPR151, GPR21, GPRC5B, GRM8, HAO2, HES7, HS3ST6,
HTD2, IGIP, IL1RN, IL5, IMPG2, IQCF1, ISLR, KCNA2, KCNA7, KCNE1, KCTD15, KDM6A, KIF4B, KLRK1, KRT27, LATS1, LECT2, LEMD2, LIPC, LITAFD, LOC107986837, LRRC15, LRRC71, LRRC74B, LRTM3,
LY96, M6PR, MAGEB17, MAP3K19, MEIOSIN, MEIS1, MLC1, MOV10L1, MRC1, MS4A12, MTFP1, MYO1A, NAA10, NDUFA8, NDUFS7, NEU3, NEURL3, NICOL1, NIM1K, NIP7, NKX6-2, NKX6-3, NLRP6, NNMT, NPFFR1,
NPHP3, NRDE2, NTRK2, NUTM2A, OR1B1, OR1I1, OR4E2, OR51B2, OR52K1, OR5B2, OR5H2, OR9Q1, OTOP2, PCDHGA8, PDF, PHKA1, PIR, PIWIL1, PKD2L1, PLAAT4, PLB1, PNLIPRP2, POU4F3, PRELP, PRKACG,
PRND, PROCA1, PRR22, PRRC1, PRSS57, PSAPL1, PSMD9, PSMF1, PTGER1, PTH, RAB11A, RAB11B, RFPL3, RIBC1, SCIN, SDF4, SELPLG, SERPINA11, SHB, SIGLECL1, SIM2, SLC22A14, SLC22A6, SLC24A1, SLC32A1,
SLC6A17, SLC6A2, SOCS2, SPATA31C2, SPATA4, SPMIP10, STYXL2, SULT6B1, TACSTD2, TAGLN, TBC1D26, TCF15, TESPA1, TEX26, TGM6, THEMIS, TLR7, TM2D2, TM4SF20, TMEM270, TMPRSS13, TNFRSF14, TNFSF15, TPT1, TRADD,
TRIM48, TSPO2, TTLL13, UMODL1, UROC1, VMO1, WNT2, XBP1, XRCC6, ZACN, ZNF134, ZNF135, ZNF286A, ZNF556, ZNF827
